Organism: Homo sapiens
Source: KnockTF
Method: differential expression after knockdown or knockout of a transcription factor or cofactor; direction is not given

Most changed genes, in the source's order (500):
SCHIP1, NAV3, MMP3, IL33R, MYLK3, TLX2, PCDH19, HYDIN, ADAM8, ULK2, FGL2, TTLL6, LRRC36, ZNF320, NEB, COL12A1, EGR2, FGF1, ADAM32, VXN, SLC17A8, ELMO1, KRT17, SPINK4, GPC5,
SELPLG, CCBE1, PEDS1-UBE2V1, MIA, HTR1D, PRUNE2, GABBR2, KCNQ5, ECT2L, ZFHX4, ESR1, ARHGAP15, CHRND, CPEB1, SLC67A1-AS, SLC17A4, SOD3, TSPAN11, ADAT3, UPK1A, CNTN1, C1orf21, CD244, TNFRSF13C, B4GALNT2,
DKK4, C22orf23, PODN, TMED7-TICAM2, KRT37, BCL2A1, EGR3, CMYA5, CDH23, NR4A3, WIPF3, KNDC1, NAALADL2, SAMD5, SOCS2, TNFSF13B, WNT7B, MEIS3, TPPP2, AQP3, H2BC17, DDR2, WDR86, FSIP2, C5AR1,
KRTAP3-1, BAAT, HOXB7, SH2D3C, DPEP2, MAG, PRR5L, CNDP1, WNT10B, CAPNS2, NRXN2, CCDC81, CTLA4, RASGEF1B, H1-4, EYS, LAMA2, PDE2A, PSG11, ALDH8A1, UNC13A, LOXL1, MFAP3L, SAMSN1, CILP2,
FAM89A, TUBA8, ZDHHC19, TJP3, GABRR3, STMN4, CDH10, CHD5, SFRP5, XG, LIN28A, ABCA9, APOLD1, ERC2, ARC, ANKRD53, ADORA2A, IQUB, LIF, TEX19, ULBP1, RAB38, ANKK1, IFI44L, PTPRD,
DES, VNN3P, SRPK3, PLPPR3, LYSMD2, S100A3, PYCARD, CHAC1, FUT1, CCDC13, POU5F1, FBLN7, BEST1, FOSB, TG, ADAM28, SLC4A4, MYO15A, KCNK6, NKX3-2, KIF1A, RIPPLY1, CAGE1, ANO5, GARIN2,
SATB1, ZBTB7C, FOXD4L5, DIO2, WLS, ARHGEF37, NRTN, SLC22A1, MGAT5B, IL18R1, KRTCAP3, DYNLT2B, C19orf33, LRAT, CLEC18C, RGPD1, ACTA1, TRIM40, ZFYVE28, PLD5, RTL1, CES1P1, NEXN, CCN1, NCAPH,
RIBC2, JUNB, GNAO1, IL4I1, ATP6V0A4, C14orf39, TRIM31, FUT3, SRR, DCST2, DLX5, ANXA13, SLC7A11, ACTG2, PIK3R3, UROC1, SH2B2, TBX4, CKS1B, TNFRSF9, ADAM11, NAV1, CPM, CYP2C8, FGF2,
PHKG1, FSTL5, MN1, PKHD1, UCP3, SOX2, LRRK2, PNMA2, HSPB8, FER1L4, POPDC2, SIPA1, ANKRD1, MFSD2B, SCN4A, ME3, EPHB1, TMEM221, MLPH, ZIC5, JPH2, OIP5, KCNJ14, LAMC3, MAK,
VAMP1, NLRP12, LRGUK, CHRNB2, GPR173, ZNF534, EGR1, PPP3CA-DT, TIE1, CD79A, SLC26A5, SPAG8, GLT1D1, CYP26B1, ENTPD1, PIF1, GAST, B9D1, TMEM71, GPR161, PTK2B, OTC, GPD2, NSG2, PCDHGA12,
SPDYA, CENPM, TSC22D3, LOC100288570, CCN6, CLUL1, ADD2, ZNF880, RND3, HOXC8, PRDM6, KLRK1, NMI, HABP2, RRAD, PCDHGC3, XKR9, SYT11, CENPF, PRR18, HCLS1, ANKRD36BP2, IL23A, LOC200772, PANX2,
CDKL4, ESPNP, TGFB2, ARHGAP22, ATF3, HSD17B8, ANXA1, MUC5B, TRIM54, FBXO39, CFAP119, PHLDA2, SLC12A3, BHLHE41, SPC25, AGTR1, AMOTL1, DSCAML1, UPP2, SLC37A1, TSSK3, TGM1, ARHGEF10, MAN1C1, COX6B2,
ATP2A3, CTSS, NPW, CNTF, POC1A, ANGPT2, SLC26A7, CFAP92, PARP6, VNN2, ZNF35, SYCE2, SYNPO, SLC22A17, CLCF1, CD33, IL15RA, EGF, CARD14, ZAN, BANK1, PLCL2, CPA5, BICDL2, LRATD1,
PRICKLE2, NPTX1, KCND3, KRT13, LRRC25, MAF, TDRD6, C1QTNF12, LOC440600, POU5F2, SAMD9, ATP5MC1, PRAF2, TECTA, GEM, ARHGAP4, CDH5, ABCA10, CABLES2, LRRK1, KCNAB3, KRT12, COMP, C1QTNF1, ANKLE1,
TNNT1, CDHR1, PSTPIP2, TBX15, SLC25A10, SULT1E1, AMOT, SNORA22, NTN1, RGS11, ENHO, ANXA3, OVGP1, LOC100133920, ASF1B, SLC7A10, ARHGAP33, UGT2B7, PSORS1C1, IRAG1, SRI, KLHDC7A, SEC14L2, KRT15, TCF24,
TIGD4, PLP1, IQGAP3, SLC4A8, CHRDL2, TULP2, PLCE1, TCEAL7, ODAM, H2AC20, LDLRAD1, FAM180B, VNN1, PDK4, FBXO17, EFNB3, TBX2, PTK6, IRF4, CPAMD8, RAPGEFL1, VPS35L, QPCTL, CYP2E1, SLC5A2,
PARP8, H2BC18, MSMB, CARD6, ARRDC2, PDZK1IP1, S100A5, GDA, PLK2, JOSD2, FMNL1, IL17B, SCGN, DNM1, AMACR, NKAIN1, KYAT1, GIPR, DOCK3, TRIM67, CPXM2, ITGAX, SYTL5, ATP8B5P, CHRM4,
ZNF467, PTP4A3, UGT2B15, DAGLA, ATG16L2, RGS20, RNASE13, ADCY10, HOXD1, ATP2B2, SYNGR1, PAGE4, MED12L, CRYM, AURKB, RND1, TGM4, TAF9B, MYBL2, CPNE2, ATP2A1, PCDHGB6, CASC2, C9orf43, CPSF4L,
BEX2, ITGA2B, CDKN1A, PKD2L1, COL14A1, SPINT2, PIMREG, TENT5C, HVCN1, TRPV3, MORN1, MRAP, RAPGEF3, RAPGEF4, TEKT3, SLC16A9, WDR88, GCGR, CLEC4A, PLA2G2A, ATP6V1G2, ZNF483, AFM, PDE9A, OSR1,
KCNC3, CD44, ANKRD44, CARMIL3, SLC6A13, ITGB3, TMEM217, ZNHIT2, CENPA, NOX3, LAMA1, NOL4, ABCG1, TDRD12, NXPH4, HEATR4, LOC100128164, APOBEC3H, CAMK2N2, UBXN11, NAALADL1, CDCA3, GYS1, TMEM141, ACSL1

Perturbed factor: U2AF2 (DataSet_02_105)
